# CPC006 PC3 6H-BRD-K92301463-10.0

Organism: Homo sapiens
Source: Enrichr library LINCS L1000 Chem Pert
Set type: genes differentially expressed after treatment with a drug or compound
Resource: https://clue.io/

Up-regulated or higher (30):
- ALDOB (aldolase, fructose-bisphosphate B)
- PTK2B (protein tyrosine kinase 2 beta)
- ITGA2B (integrin subunit alpha 2b)
- UBE2C (ubiquitin conjugating enzyme E2 C)
- HEBP1 (heme binding protein 1)
- TAPBPL (TAP binding protein like)
- DNAI2 (dynein axonemal intermediate chain 2)
- CDC25B (cell division cycle 25B)
- IGHM (immunoglobulin heavy constant mu)
- TMEM161A (transmembrane protein 161A)
- DICER1 (dicer 1, ribonuclease III)
- IFI44L (interferon induced protein 44 like)
- AMZ2 (archaelysin family metallopeptidase 2)
- ATP1A1 (ATPase Na+/K+ transporting subunit alpha 1)
- HSP90B1 (heat shock protein 90 beta family member 1)
- ABCC6 (ATP binding cassette subfamily C member 6)
- APOE (apolipoprotein E)
- ALDH18A1 (aldehyde dehydrogenase 18 family member A1)
- ABR (ABR activator of RhoGEF and GTPase)
- FN1 (fibronectin 1)
- ADRA1A (adrenoceptor alpha 1A)
- CDC40 (cell division cycle 40)
- NREP (neuronal regeneration related protein)
- ACTL6B (actin like 6B)
- SPDL1 (spindle apparatus coiled-coil protein 1)
- WASHC3 (WASH complex subunit 3)
- ESR1 (estrogen receptor 1)
- BSPRY (B-box and SPRY domain containing)
- NOS3 (nitric oxide synthase 3)
- POLD4 (DNA polymerase delta 4, accessory subunit)

Down-regulated or lower (22):
COPE, TRAPPC6A, BAIAP2, DCAF6, CSPG4, BEX4, NR1H2, DDX3X, CSNK2A1, ACSBG1, CTSE, HPCAL4, IL17RC, ZNF83, NUS1P3, RECK, CACNA1I, MAPKAPK2, ITCH, ERG28, ILK, ALG12
